Set: CPC006 HT29 24H-artesunate-10.0
Species: Homo sapiens
Database: Enrichr library LINCS L1000 Chem Pert
Set type: genes differentially expressed after treatment with a drug or compound
Resource: https://clue.io/

Up-regulated or higher (142):
ACTG1, ADAM28, ADCY2, ADCYAP1, ADD3, ADH5, ADRA2A, ADRA2B, AKAP13, AKR1B1, AKR1C2, ALDH1L1, ALDH7A1, ALDOB, AMIGO2, ANKRD12, ANP32A, APEH, APOE, APOOL, ARHGEF3, ARID5A, ASRGL1, ATXN10, AVIL,
B9D2, BAHCC1, BCKDK, BCL10, BCL2L14, BNC2, C11ORF48, C2CD5, C5, CASP1, CAT, CBLL1, CCL25, CCR9, CD81, CDC5L, CDH3, CDHR1, CENPI, CENPN, CEP76, CFH, CGGBP1, COCH, COL8A2,
CPA4, CPD, CPED1, CREB1, CRIM1, CRTC1, CYP2W1, CYP4B1, DAZAP2, DCAF10, DNAH9, DNASE2, DNMT3L, DOCK6, DPM2, DSE, DSG1, DYNC2LI1, DYRK2, EDEM3, EFNB2, EI24, EMX1, EP300, EPOR,
EPS8, ERAP1, ERLIN1, FADS1, FAM149B1, FBXL12, FBXO9, FDFT1, FERRY3, FOXD2, FOXRED2, FUBP1, GCAT, GNG5, GRID2, GRSF1, GTSE1, H4C1, HAX1, HDC, HECW1, HEMK1, HLF, HNF4G, HSD17B11,
IL6ST, JUN, KIF5C, MAIP1, MPC2, MVB12B, NOP14-AS1, NPBWR2, OGT, PATJ, PAX4, PCDH7, PKP3, PLCE1, PMM2, PMP22, POLD4, PPARG, PPFIBP2, PRKAG2, PRKCI, PTK2B, RAC2, RASGRP2, RBM15B,
RFX1, RRN3, RRP8, SLC19A4P, SLC27A3, SMC1A, SNCA, SPACA9, STX1A, STXBP2, TBC1D1, TCERG1, TCF12, TRIM13, UNC93B1, VWA7, XPNPEP2

Down-regulated or lower (127):
- ACTR5 (actin related protein 5)
- ADAMTS2 (ADAM metallopeptidase with thrombospondin type 1 motif 2)
- ADAMTS7 (ADAM metallopeptidase with thrombospondin type 1 motif 7)
- ADAP1 (ArfGAP with dual PH domains 1)
- ADGRA2 (adhesion G protein-coupled receptor A2)
- ADGRE3 (adhesion G protein-coupled receptor E3)
- ADRB2 (adrenoceptor beta 2)
- AGGF1 (angiogenic factor with G-patch and FHA domains 1)
- AKAP7 (A-kinase anchoring protein 7)
- AKR1C3 (aldo-keto reductase family 1 member C3)
- ALAD (aminolevulinate dehydratase)
- ALDH3B1 (aldehyde dehydrogenase 3 family member B1)
- ALOX12 (arachidonate 12-lipoxygenase, 12S type)
- ALOX12B (arachidonate 12-lipoxygenase, 12R type)
- ALOX5 (arachidonate 5-lipoxygenase)
- AMH (anti-Mullerian hormone)
- AMOT (angiomotin)
- ANAPC5 (anaphase promoting complex subunit 5)
- ANO10 (anoctamin 10)
- ARHGAP28 (Rho GTPase activating protein 28)
- ARL1 (ARF like GTPase 1)
- ARL6IP4 (ARF like GTPase 6 interacting protein 4)
- ATP2A3 (ATPase sarcoplasmic/endoplasmic reticulum Ca2+ transporting 3)
- ATP6V1D (ATPase H+ transporting V1 subunit D)
- ATP8B4 (ATPase phospholipid transporting 8B4 (putative))
- ATXN1 (ataxin 1)
- AXIN1 (axin 1)
- BATF (basic leucine zipper ATF-like transcription factor)
- BCL6 (BCL6 transcription repressor)
- BFSP2 (beaded filament structural protein 2)
- BHMT2 (betaine--homocysteine S-methyltransferase 2)
- BMP1 (bone morphogenetic protein 1)
- BMP2 (bone morphogenetic protein 2)
- BTBD7 (BTB domain containing 7)
- CA12 (carbonic anhydrase 12)
- CALR (calreticulin)
- CAPN10 (calpain 10)
- CD164 (CD164 molecule)
- CD27 (CD27 molecule)
- CDC16 (cell division cycle 16)
- CDC25A (cell division cycle 25A)
- CDK16 (cyclin dependent kinase 16)
- CDK2 (cyclin dependent kinase 2)
- CDK2AP1 (cyclin dependent kinase 2 associated protein 1)
- CETP (cholesteryl ester transfer protein)
- CHST3 (carbohydrate sulfotransferase 3)
- CIZ1 (CDKN1A interacting zinc finger protein 1)
- CLDN11 (claudin 11)
- CLIC3 (CLIC family member 3)
- CLTA (clathrin light chain A)
- CMA1 (chymase 1)
- CNOT4 (CCR4-NOT transcription complex subunit 4)
- COPB2 (coat protein complex I subunit beta 2)
- COPS8 (COP9 signalosome subunit 8)
- COX5B (cytochrome c oxidase subunit 5B)
- COX6A1 (cytochrome c oxidase subunit 6A1)
- CPNE6 (copine 6)
- CPOX (coproporphyrinogen oxidase)
- CRISP3 (cysteine rich secretory protein 3)
- CRK (CRK proto-oncogene, adaptor protein)
- CRYBB1 (crystallin beta B1)
- CYFIP1 (cytoplasmic FMR1 interacting protein 1)
- CYP1A1 (cytochrome P450 family 1 subfamily A member 1)
- DCAKD (dephospho-CoA kinase domain containing)
- DDX3X (DEAD-box helicase 3 X-linked)
- DIMT1 (DIM1 rRNA methyltransferase and ribosome maturation factor)
- DNAJC9 (DnaJ heat shock protein family (Hsp40) member C9)
- DR1 (down-regulator of transcription 1)
- DSG2 (desmoglein 2)
- DYNC1H1 (dynein cytoplasmic 1 heavy chain 1)
- EED (embryonic ectoderm development)
- EFCAB14 (EF-hand calcium binding domain 14)
- ELK4 (ETS transcription factor ELK4)
- ERBB2 (erb-b2 receptor tyrosine kinase 2)
- ERCC5 (ERCC excision repair 5, endonuclease)
- ETF1 (eukaryotic translation termination factor 1)
- FGA (fibrinogen alpha chain)
- FGFR3 (fibroblast growth factor receptor 3)
- FH (fumarate hydratase)
- FKBP14 (FKBP prolyl isomerase 14)
- FLJ11292
- FOLH1 (folate hydrolase 1)
- FXYD3 (FXYD domain containing ion transport regulator 3)
- GAS7 (growth arrest specific 7)
- GLO1 (glyoxalase I)
- GMNN (geminin DNA replication inhibitor)
- GNAS (GNAS complex locus)
- GNB3 (G protein subunit beta 3)
- GPX7 (glutathione peroxidase 7)
- GTF2E2 (general transcription factor IIE subunit 2)
- GUCY1A2 (guanylate cyclase 1 soluble subunit alpha 2)
- GZMK (granzyme K)
- H2AC4 (H2A clustered histone 4)
- HHLA1 (HHLA1 neighbor of OC90)
- HLF (HLF transcription factor, PAR bZIP family member)
- HLTF (helicase like transcription factor)
- HPCA (hippocalcin)
- IKBKE (inhibitor of nuclear factor kappa B kinase subunit epsilon)
- IL1R1 (interleukin 1 receptor type 1)
- KCNA3 (potassium voltage-gated channel subfamily A member 3)
- KIF14 (kinesin family member 14)
- LBR (lamin B receptor)
- LHX1 (LIM homeobox 1)
- MACF1 (microtubule actin crosslinking factor 1)
- MAPKAPK2 (MAPK activated protein kinase 2)
- NOP14-AS1 (NOP14 antisense RNA 1)
- NOTCH1 (notch receptor 1)
- NR4A3 (nuclear receptor subfamily 4 group A member 3)
- NUP133 (nucleoporin 133)
- OXCT1 (3-oxoacid CoA-transferase 1)
- PECR (peroxisomal trans-2-enoyl-CoA reductase)
- PIK3R4 (phosphoinositide-3-kinase regulatory subunit 4)
- PLCB3 (phospholipase C beta 3)
- POLG2 (DNA polymerase gamma 2, accessory subunit)
- PRMT8 (protein arginine methyltransferase 8)
- PSMD10 (proteasome 26S subunit, non-ATPase 10)
- PTK2 (protein tyrosine kinase 2)
- PTPRC (protein tyrosine phosphatase receptor type C)
- PTPRF (protein tyrosine phosphatase receptor type F)
- RPL39L (ribosomal protein L39 like)
- SACK1E (scaffolding CK1 anchoring protein E)
- STAT5B (signal transducer and activator of transcription 5B)
- SUGCT (succinyl-CoA:glutarate-CoA transferase)
- TGFBR2 (transforming growth factor beta receptor 2)
- TIMM17B (translocase of inner mitochondrial membrane 17B)
- UBE2L6 (ubiquitin conjugating enzyme E2 L6)
- ZNF10 (zinc finger protein 10)
